# SMO knockdown 96h PC3

Organism: Homo sapiens
Source: Enrichr library L1000 Kinase and GPCR Perturbations
Set type: genes differentially expressed after knockdown, knockout, mutation or overexpression of the named gene
Resource: https://clue.io/

Up-regulated or higher (300):
ACADS, ACOT11, AIRE, ANGPT4, ANP32CP, AP5Z1, ARFGAP3, ARHGAP19, ARHGEF38, ARL4D, ASIC2, ASMT, ASPSCR1, AVPR1B, B4GALT1, BRD8, BRSK2, C14ORF56, C14orf93, CA7, CABP5, CACNA1G, CAMK1G, CAMK2G, CARD10,
CCDC82, CCT8L2, CD1E, CDK10, CDK13, CDKL5, CHML, CHRM4, CHRNA4, CHRNA6, CIITA, CLDN11, CNPPD1, CNTN2, COA1, COLQ, COQ8A, CPNE6, CPSF1, CRB1, CST8, CYP2D6, CZIB, DALRD3, DCAF13,
DDX43, DDX46, DDX49, DGCR5, DGCR6L, DISC1, DLGAP2, DMTF1, DNAJA2, DNPEP, DTX2P1-UPK3BP1-PMS2P11, EDA2R, ELAC2, ERICH1, ESR2, F2RL3, FAM120C, FAM66D, FAM86C1P, FANCA, FBP2, FBXO22, FETUB, FLJ20712, FMO6P,
FRMD4B, FRMD8, FRMPD4, GABRD, GABRQ, GATA1, GATB, GFOD1, GFRA3, GIP, GJA3, GJA9, GMIP, GML, GOT1, GPR173, GPR176, GPR21, GPT, GRIK5, GRIN2B, GRIN2C, GRM2, GUCY2F, H2AP,
HCG26, HES1, HFE, HLCS, HNRNPA1, HNRNPDL, HNRNPK, HOXA7, HRH2, HRH3, HRH4, HROB, HS2ST1, HTR1D, HTR5A, HTR7, IDUA, IFNA6, IGFBP5, IL22, INO80D, INPP5D, IPO8, IRF2, ITGB3,
JAK3, JPH2, JRK, KATNIP, KCNC3, KCNJ9, KCNN1, KDSR, KIF25-AS1, KIF2C, KIFC3, KIR2DL1, KMT2D, KRT35, KRTAP1-1, KRTAP5-8, KSR1, LCOR, LCT, LHX3, LINC01558, LINS1, LMTK2, LOC100130331, LOC100134713,
LOC100505870, LOC157562, LOC220077, LRRFIP1, LRRN2, MADCAM1, MAP1A, MAP2K5, MAPK8IP1, MAS1, MCOLN3, MED25, MEGF8, MGAT5, MGST3, MIR622, MLLT10, MOGAT2, MOS, MTHFSD, MTNR1B, MTRF1, MUC8, MYBPC3, MYL9,
N4BP2L2-IT2, NBEAL2, NCKIPSD, NEURL1, NEUROD4, NEUROD6, NGB, NHLH1, NOD1, NOL12, NPFF, NPY4R, NUDT3, OCLM, OGA, OR52A1, OR6A2, OR7A17, OSBP, OSBPL7, PAPPA2, PAX5, PCDHA10, PCDHGA11, PFKFB2,
PHKB, PHLDB1, PIP4K2B, PIWIL2, PKDREJ, PLAAT4, PLCB2, PLIN3, PLXNA1, POLDIP3, POLG, POM121L2, POMT2, POU3F4, PPARD, PPIA, PRDM11, PRKCD, PRKCG, PROP1, PSPN, PTPN12, RAB3GAP2, RALA, RAP1GAP,
RASAL2, RASGRF1, RBM7, RECQL5, RENBP, RETREG2, RHO, RIF1, RNF122, RNF185, RPL7A, RPS14, RPS2P45, RRS1, RUNX1, SAFB2, SCAND2P, SEMA6B, SETD2, SIGLEC8, SIRT3, SLC25A12, SLC25A23, SLC35A1, SLC5A4,
SLC5A5, SLC66A3, SLC6A6, SLC9A3, SLC9A5, SLCO1A2, SMC4, SMIM2, SPTB, SRRT, SUPT6H, SYNGR1, TAF15, TAF7L, TAS2R3, TAS2R4, TBR1, TDRD7, TEX13B, TINF2, TMEM143, TMPRSS5, TNPO3, TOMM70, TP53BP1,
TP53I11, TRHR, TRMU, TRPC2, TUBGCP4, TULP1, TULP2, UCN, ULBP1, USP22, USP29, VSX1, WAPL, WDR48, WNT2B, YEATS2, ZC3H7B, ZCCHC4, ZFP36, ZKSCAN5, ZNF221, ZNF428, ZNF507, ZNF580, ZSCAN2

Down-regulated or lower (300):
TRMT11, TADA2A, EPHA5, PIAS2, OR3A1, ST3GAL2, EFCAB6, CYLC1, CCDC28B, DYNC1LI2, GNAT2, ARHGEF12, PON3, RAD51, DESI1, SOX2, NPHS1, C5AR2, KLK14, HEXA-AS1, UFC1, TARDBP, OR7E47P, CSK, CDC45,
PRLR, RPS29, HNF4G, BPNT1, NPBWR2, ZNF10, CCDC28A, CAT, LPAR3, C13ORF41, FBXO28, ADAMTSL2, XRCC3, LBR, ASNS, PHAF1, PDE6A, CCDC121, CDC20, IGH, CENPA, CPLX2, DNASE2B, ALX3, ID2B,
FAAP24, WNT8B, TIMP1, ERAP1, SIVA1, ISG20L2, PIK3R4, PBOV1, MOXD1, PRKACG, ZNF576, NOSIP, DGKE, PPM1A, RPS12, FAM90A1, DERA, ATG12, GNPDA1, TMCO1, RNF2, TRIM62, NOC4L, COQ6, CCDC86,
HTR6, HOXD9, CKS2, DRD3, MT1G, IFNAR2, SNX3, RPL34, SAP30L, PANK4, HOXD13, B4GALT7, RPN1, RPS6, SH3TC2, AKAP6, MIF, RS1, F5, TAS2R7, CFAP43, NCBP1, HOXD12, CCNB1, LINC00474,
CCDC88C, TGM5, SLC37A1, YIPF6, RHPN1-AS1, EFHC2, CLASP2, ACKR5, DEPDC1, TACR1, GNAT3, LRRC20, GRN, UNC45A, PBRM1, COG2, CRYBA4, HIC1, SACM1L, KLK15, ZNF668, CREBL2, FCGR1A, POLB, DTNB,
SLC2A10, CNGB3, MAPK8IP2, IFT70A, BMP8A, AQP2, SEC14L4, LOC100507164, TRIM10, DHRS7, LOC100129648, TBX6, CRYGD, MARCHF2, TRAF3, ADAM2, ROR2, LBX1, NOL6, TXNRD1, CDC27, C3orf36, PTPRK, ZBTB7B, MAPRE3,
PLAAT2, KRT37, STEEP1, SZT2, C1orf35, SLC2A11, RTEL1, INSL5, OR2J2, TBC1D29P, RAB1A, CENPT, RPS6KA6, GTF3C3, TTPA, ASB13, PAWR, TREX2, ZNF132, SCNN1D, P3H3, ELOVL2, HTR4, AURKA, FLOT1,
ESYT1, SLC30A4, RPL37, ZNHIT2, HTR7P1, CAPN10, KXD1, DUSP3, FAM149B1, RNH1, SAGE1, CDC42, OAZ3, UCP1, FARS2, OR7C1, ONECUT2, TMEM50A, WRNIP1, SNTB2, ERP44, ZNF34, RTF2, ZMYND10, ZNF671,
SPATA6L, FLJ21369, TTTY2, PLD3, AVPR1A, FAM186A, TMC7, PPP3CB, NAA38, RBM34, ERC1, TRIM46, TEX11, NTN1, PRMT2, EMC3, DMAC2, PTPN1, MTMR8, H2AZ1, TIGD6, PLEKHH3, DDR1-DT, HIRIP3, SYNRG,
DNAJB12, PIBF1, GUCY2D, POFUT1, PAX2, TPI1, ZNF135, CISD1, SHARPIN, ANKS1B, LAMA1, BFSP2, PRX, ADIPOR1, STX7, AMELY, DMAC2L, NUDT7, PPP1R37, RCE1, SPAG7, DYNC2I1, GRIP1, ALDOAP2, FOXL1,
NUDT11, NIN, TRMT1L, IL3, XCR1, TAPBP, MIA2, SLC14A2, MUSK, GOLGA2P5, OTUD7B, SCNM1, TMEM80, PIN1P1, DEDD, VIPR2, BRD7P3, TIMM50, PRAMEF11, GLUD2, LARP4, DNAI2, PLEKHM1, LOC145678, MCM4,
KRTAP2-4, RBMXL2, PFDN1, QPCTL, LOC647070, SLTM, PACC1, MID2, MBNL1, ZMYM6, MT2A, SLC35B1, CREM, SGCD, NUP85, PPP1R2C, TFDP3, CEP104, TMEM214, ADCY2, LRP6, GAB2, PSMD7, MTNR1A, SMAD4
